Liver Overexpressing Hepatic Mir-378 GSE139830 1
Mus musculus, Enrichr library RNAseq Automatic GEO Signatures Mouse

Study: GSE139830
Set type: genes differentially expressed between conditions of a GEO RNA-seq study

Up-regulated or higher (250):
Slc25a48, Wdr91, Cyp4a12b, C8g, Itpr2, Hsd11b1, Ces2a, Ivd, Slc6a12, Dhrs7l, Uhmk1, Agmat, Rac3, Cyp2c29, Gatb, Ces1e, Pla1a, Farp2, Albfm1, Pnpla1, Ceacam1, Gls2, Ndufb3, Cobl, Ncam2,
Pah, Cyp4f13, Slc16a2, Fhit, Piezo2, Itih5, Mreg, Cyp2c69, Fn3k, Snhg11, Amt, Acadsb, Ablim2, Inpp4a, Alg11, Klkb1, Tpst1, Ldhd, Wdr4, H2bc4, Saa4, Mup21, Asic5, Wipi1, Syt1,
Peli3, Slco1a1, Acp3, Cul2, Dclk3, Cyp2c54, Otc, Ubxn1, Kcnn1, Gm4956, Spg7, Slc67a1, Alas2, Ctnnbip1, Lactb, Aph1c, Cd200r2, Aldh7a1, Ccdc57, Magt1, Idh3b, Susd4, Cbs, Grhpr, Ugt2b1,
Cab39l, Rhobtb3, Ptgr2, Slc30a10, Sox6, Hibadh, Macrod1, Gapdhrt, Mup3, Sil1, Mrpl9, Serpina1d, Pecr, Chic1, F11, Rdh7, Aadat, Sugct, Sucnr1, Prkd3, Abat, Dip2c, Sft2d2, Ndufs8, Camkk2,
Ndufb10, Potefam3a, Dock9, Dct, Mug1, Cbx7, Pfkm, Tmem63a, Proc, C1rl, Kcnn2, Dmac2, Ppp1r9a, Cyp8b1, Pcmtd1, Cmtm6, Sdr42e1, Nlrp5-ps, Tff3, Tspan33, Il1rap, Gbp10, Hbs1l, Hsd3b5, Grb14,
Sult5a1, Akr1c6, Zcchc24, Chrnb2, Kcp, 1700128F08Rik, Dhtkd1, Afmid, Ndufb4, Cyp2c53-ps, Sdc2, Dock8, Agfg2, Sult2a8, Ulk2, Aifm3, Cav1, Ca5a, Dpp4, Prnp, Etfa, Clec2h, Gm18609, Ociad2, Hpd,
Ftcd, Ethe1, Slc41a1, Cyp2u1, Vps13c, Whamm, Cyp2c40, Acot11, Ugt3a2, Hal, Ecm1, Pgap2, Asgr2, Mup-ps13, Pard3b, Tle2, Ldhb, Mpv17l, Inhca, Obox4-ps2, Cyp2c67, Moxd1, Bco2, Cyp2c50, Ca1,
Lin7a, Plcg1, Scrn3, Slc22a28, Spp1, Bdh2, Ces1b, Mup-ps8, Gpr155, Nat14, Marchf2, Wnk4, Erbb4, Hibch, Slco2a1, P2ry4, Col25a1, Carmil1, Amy1, Nlk, Gjb1, Pon1, Cyp7b1, Slc13a2, Camk4,
Lipc, Adgrf1, Snx29, Hsd3b2, Slc3a1, Wdtc1, Daglb, Ces1f, Lgr4, Dsg1c, Kcnrg, Agxt, Hgfac, Nars2, Dbt, Hdac11, Cryl1, Angptl6, Ctsf, Grik5, Cyp4v3, Pigr, Gpc4, Casd1, Rarres1,
Kbtbd12, Ppp6r2, Enpp5, Grm8, Obox4-ps3, Cfhr1, Mup12, Gldc, Dync2h1, Fras1, Ugt3a1, Akr1c18, Mup1, Tnrc6b, Slc22a30, Gstp1, Spp2, Pcca, Rhobtb2, Angptl3, Ndfip1, Slc27a5, Letmd1, Hectd3, Hhip

Down-regulated or lower (250):
9030619P08Rik, Aaas, Abhd2, Acot5, Acot9, Adamts12, Adamts15, Alpl, Amn, Anln, Anxa2, Ap2b1, Apoa4, Apoc2, Arhgap11a, Arhgdia, Arhgef39, Aspm, Atad2, Atf3, Atp5if1, Bgn, Bhlhb9, Bub1b, Capg,
Catsperg2, Cbr3, Ccdc120, Ccna2, Ccnb2, Ccp110, Cd300lb, Cd63, Cdc16, Cdc20, Cdca3, Cdk1, Cdkn1a, Cdkn3, Cdt1, Cenpe, Cfap53, Chaf1a, Chdh, Cidec, Ckap2, Ckap2l, Clec7a, Col14a1, Col16a1,
Col1a1, Col1a2, Col3a1, Col4a1, Col5a1, Col5a2, Col6a3, Cox6b2, Cpxm1, Ctc1, Cul7, Cyp17a1, Cyp2a4, Cyp2b10, Cyp2c39, Cyp4a14, Dapk2, Dazap2, Ddb2, Ddias, Ddx1, Dglucy, Dlgap5, Dmpk, Dnajc10,
Dnajc9, Dnmt1, Dtl, Eda2r, Ehd2, Eno1, Erhrt-ps, Fam234b, Fbn1, Fignl1, Fmo5, Foxm1, Fxyd6, Gas2l3, Gins2, Gm8113, Gm8334, Gnai2, Gnl3l, Golm1, Gpc1, Gpnmb, Gprc5b, Gpx7, Grb2,
Gsdmc4, Gstm3, Gtse1, H1f10, H2-D1, H2-K1, H2-Q4, H2-Q6, H2-Q7, H2-T10, H3c8, H4c1, Hdac3, Hells, Hmgn1, Hmmr, Hunk, Idh2, Ifi27l2b, Il17rb, Ipo5, Kbtbd11, Kif15, Kif18b, Kif20a,
Kif4, Kifc1, Knl1, Knstrn, Kntc1, Krt8, Lbr, Lgals1, Lig1, Litaf, Lmna, Lrrc59, Lrrc8a, Lum, Ly6d, Map4k4, Matn2, Mcm2, Mcm3, Mcm4, Mcm5, Mcm6, Mfge8, Miga1, Mki67,
Mmp2, Morf4l2, Mthfd1l, Mtnr1a, Mybl1, Myh9, Myo15b, Myo1c, Ncapd2, Ncapg2, Ncaph, Neu3, Neurl1b, Nid1, Nqo1, Nt5dc2, Osbpl5, Paqr4, Pbk, Pcbp2, Pcna, Pde4d, Pdgfrb, Pef1, Phlda3,
Phldb1, Piezo1, Pkmyt1, Pola1, Pole, Postn, Ppl, Prc1, Prkx, Psma1, Ptges, Ptma, Rab44, Racgap1, Rap1b, Rcc2, Rec8, Reep4, Robo2, Rrm1, Rrm2, Rrp1, S100a11, Cd36, Scd2,
Sema5b, Serinc2, Serpina3m, Serpina7, Sgo2a, Slc22a27, Slc25a10, Slc27a4, Slc48a1, Slc6a8, Slpi, Smc2, Smc4, Smpd3, Snx4, Snx5, Spire2, Stmn1, Sulf2, Sybu, Sytl5, Tceal8, Tceal9, Tcf19, Tcim,
Tecpr2, Tgm2, Tm4sf4, Tmed4, Tmem192, Tmem43, Top2a, Tpm4, Tpx2, Trim59, Ttk, Ttc39a, Tuba1b, Tubb6, Twsg1, Ucp2, Usp43, Wbp2, Wdhd1, Wdr76, Ywhah, Zdhhc2, Zfp706, Zmat3, Zmpste24
